benzethonium chloride-6070
Homo sapiens, Harmonizome dataset CMAP Signatures of Differentially Expressed Genes for Small Molecules

Set type: small molecule perturbation
Association: gene-small molecule associations by differential expression of gene following small molecule perturbation
Measurement: gene expression by microarray

Increased expression (99):
A4GNT, ATF3, ATP8A2, BCL6, BDKRB2, BHLHE40, BTBD8, C1orf54, CA9, CCNG2, CDC25C, CEBPD, CHAC1, CHM, CLCN6, CLGN, CNGA1, CT55, CT62, CYP4A11, DDIT3, DDIT4, DUSP4, EGR1, ELAVL4,
ENOX1, ERO1B, FBXW10B, FCAR, FOLH1, FOS, GEM, GPER1, HHAT, HSD17B14, HTR2C, ICAM1, IL21R, INHBE, INSIG1, IRS2, KLF2, KLHL24, L3MBTL1, LPIN1, MAFF, MAP4K2, MARS1, MINDY2, MT1F,
MT1H, MT1X, MT2A, MUC3B, NAA80, NEAT1, NECTIN1, NR4A2, NR6A1, NUDT18, NUPR1, PHLDA1, PIK3IP1, PKP2, PNRC1, PROZ, PTGDS, PTPRJ, RAP1GAP, RASSF2, RGL1, RND1, RPS6KA2, S100A8, SERHL2,
SLC7A11, SLCO1C1, SMIM14, SNHG14, SPTBN1, TBC1D19, TBX3, TCF25, TENM1, TNFAIP3, TNFRSF25, TRBC1, TRIM2, TSC22D3, TTC22, TXNIP, UGT2B15, ULBP1, UNC5B, USP29, VCAN, VEGFA, VLDLR, WNT6

Decreased expression (97):
- ABL2 (ABL proto-oncogene 2, non-receptor tyrosine kinase)
- ACTN4 (actinin alpha 4)
- AEN (apoptosis enhancing nuclease)
- ALKBH4 (alkB homolog 4, lysine demethylase)
- ALS2CL (ALS2 C-terminal like)
- ARID3B (AT-rich interaction domain 3B)
- BAHCC1 (BAH domain and coiled-coil containing 1)
- BCL9 (BCL9 transcription coactivator)
- BMP4 (bone morphogenetic protein 4)
- BTBD2 (BTB domain containing 2)
- CA5BP1 (carbonic anhydrase 5B pseudogene 1)
- CAPN15 (calpain 15)
- CCDC85C (coiled-coil domain containing 85C)
- CIC (capicua transcriptional repressor)
- CNNM4 (cyclin and CBS domain divalent metal cation transport mediator 4)
- CNR2 (cannabinoid receptor 2)
- CPPED1 (calcineurin like phosphoesterase domain containing 1)
- CRIP1 (cysteine rich protein 1)
- DGAT1 (diacylglycerol O-acyltransferase 1)
- DIXDC1 (DIX domain containing 1)
- DNMT3A (DNA methyltransferase 3 alpha)
- EFNA3 (ephrin A3)
- EGLN3 (egl-9 family hypoxia inducible factor 3)
- EPHB3 (EPH receptor B3)
- FOXRED2 (FAD dependent oxidoreductase domain containing 2)
- GAMT (guanidinoacetate N-methyltransferase)
- GCNT1 (glucosaminyl (N-acetyl) transferase 1)
- GMPR (guanosine monophosphate reductase)
- GPATCH3 (G-patch domain containing 3)
- GPRIN2 (G protein regulated inducer of neurite outgrowth 2)
- GRWD1 (glutamate rich WD repeat containing 1)
- H2AC16 (H2A clustered histone 16)
- H4C5 (H4 clustered histone 5)
- HERC3 (HECT and RLD domain containing E3 ubiquitin protein ligase 3)
- HOXA4 (homeobox A4)
- IDI2-AS1 (IDI2 antisense RNA 1)
- IL22 (interleukin 22)
- ITPKB (inositol-trisphosphate 3-kinase B)
- LARP6 (La ribonucleoprotein 6, translational regulator)
- LIN7A (lin-7 cell polarity scaffold A)
- LRRC20 (leucine rich repeat containing 20)
- LRRC61 (leucine rich repeat containing 61)
- MAP7D1 (MAP7 domain containing 1)
- MAST3 (microtubule associated serine/threonine kinase 3)
- MINDY3 (MINDY lysine 48 deubiquitinase 3)
- MPP3 (MAGUK p55 scaffold protein 3)
- MRNIP (MRN complex interacting protein)
- MUC3A (mucin 3A, cell surface associated)
- MYOZ3 (myozenin 3)
- NACC2 (NACC family member 2)
- NFE2L3 (NFE2 like bZIP transcription factor 3)
- NFS1 (NFS1 cysteine desulfurase)
- NOL10 (nucleolar protein 10)
- NT5DC3 (5'-nucleotidase domain containing 3)
- ODAD2 (outer dynein arm docking complex subunit 2)
- OPA3 (outer mitochondrial membrane lipid metabolism regulator OPA3)
- OTUD3 (OTU deubiquitinase 3)
- PDK4 (pyruvate dehydrogenase kinase 4)
- PIP5K1C (phosphatidylinositol-4-phosphate 5-kinase type 1 gamma)
- PITX2 (paired like homeodomain 2)
- PLEKHO2 (pleckstrin homology domain containing O2)
- PPARG (peroxisome proliferator activated receptor gamma)
- PPFIA3 (PPFI scaffold protein A3)
- PPP1R14D (protein phosphatase 1 regulatory inhibitor subunit 14D)
- RAB3IL1 (RAB3A interacting protein like 1)
- RALGPS2 (Ral GEF with PH domain and SH3 binding motif 2)
- RBM14 (RNA binding motif protein 14)
- REEP1 (receptor accessory protein 1)
- RPL23AP32 (ribosomal protein L23a pseudogene 32)
- SEMA4D (semaphorin 4D)
- SLC12A8 (solute carrier family 12 member 8)
- SLC17A2 (solute carrier family 17 member 2)
- SLC35C1 (solute carrier family 35 member C1)
- SNAPC2 (small nuclear RNA activating complex polypeptide 2)
- SNHG3 (small nucleolar RNA host gene 3)
- SULT1B1 (sulfotransferase family 1B member 1)
- TAOK1 (TAO kinase 1)
- TDRD1 (tudor domain containing 1)
- TMCC2 (transmembrane and coiled-coil domain family 2)
- TMEM120B (transmembrane protein 120B)
- TMEM254 (transmembrane protein 254)
- TNRC6B (trinucleotide repeat containing adaptor 6B)
- TOP6BL (TOP6B like initiator of meiotic double strand breaks)
- TPCN1 (two pore segment channel 1)
- TRIM21 (tripartite motif containing 21)
- TUT1 (terminal uridylyl transferase 1, U6 snRNA-specific)
- UBQLN4 (ubiquilin 4)
- URB2 (URB2 ribosome biogenesis homolog)
- VWA1 (von Willebrand factor A domain containing 1)
- WDCP (WD repeat and coiled coil containing)
- XAB2 (XPA binding protein 2)
- ZC3H3 (zinc finger CCCH-type containing 3)
- ZDHHC14 (zDHHC palmitoyltransferase 14)
- ZNF324 (zinc finger protein 324)
- ZNF480 (zinc finger protein 480)
- ZNF551 (zinc finger protein 551)
- ZNF668 (zinc finger protein 668)
